BD-74-LH52_0.01uM
Homo sapiens, Harmonizome dataset NIBR DRUG-seq U2OS MoA Box Gene Expression Profiles

Dose=0.01uM, 1,1,1,3,3,3-Hexafluoropropan-2-yl 3-(1-phenylpyrazol-3-yl)azetidine-1-carboxylate targeting MGLL (Novartis, 137635585)

Link: https://pubchem.ncbi.nlm.nih.gov/compound/137635585
Set type: drug perturbation
Association: gene-drug perturbation associations by differential expression of gene following drug perturbation
Measurement: gene expression by RNA-seq

Increased expression (2):
RPL36A-HNRNPH2, PPDPF
